Organism: Mus musculus
Source: Enrichr library RNAseq Automatic GEO Signatures Mouse
Set type: genes differentially expressed between conditions of a GEO RNA-seq study

Up-regulated or higher (250):
As3mt, Zfp286, Vma22, Yjefn3, B3gat1, Spef1l, Prss38, Ift27, Dnajc8, Tgfb1i1, Fbxw9, Hmgn1, Ndufaf4, Tcaim, Psme2, Tlcd2, Rps19, Mpeg1, Zfp408, Slc2a4, Glrx3, Phlda3, Cenpa, Dapk1, Celf3,
Brap, Rnf114, Eeig2, Gm2011, Nat8f2, Dbpht2, Ptp4a1, Uri1, AC149090.1, Fbxo36, Ntng2, Zfp991, Pappa, Rigi, Tubg2, Bax, 3110053B16Rik, 6820408C15Rik, Xkr6, Usp16, Pdlim7, Gm21092, Papola, Snrnp48, Tnfrsf10b,
Gpr157, Ccdc43, Spata31d1a, Whr1, Dglucy, C4b, Spink4, Polk, Arid5a, Mbd1, Clec7a, Atf4, Siva1, Atp6v1g1, Ocel1, Tyrobp, Golim4, Polb, Rchy1, Pcbd1, Filip1, Atp5me, Gm32102, Sbk3, Pthlh,
Fkbpl, Cyth2, Pmm1, Cnih2, Bmp8a, Hp1bp3, Nbdy, Pidd1, Ctsz, Gm6483, Vmn1r-ps110, Slc7a6os, Unc119, Ybx2, Lmna, Ccl3, Or2y1g, Rps27a, Txnl4a, 6820431F20Rik, Atox1, Marcksl1, Spata31f1b, Jun, Gm10557,
Klhl29, Brd2, Snx21, Rdh19, Lipo2, Hspa14, D430019H16Rik, C1qc, Ccng1, Mtmr11, BC089597, Prorsd1, Or2y1f, Dynlt1a, 9330151L19Rik, Sumf1, Iscu, Inka2, Tmem94, Gfap, Bsdc1, AU019823, Isg20, Bnip2, Rsrc2,
Ddit3, Tbc1d20, Gm8707, BC049352, Ell2, Styx, Zxda, Cd46, Mvb12a, Zfp869, Efcab6, Gtse1, Lipo3, Stx5a, Mok, Aen, Afg3l1, Bloc1s2, Agtrap, Atp5mj, Rnh1, Tent5b, C5ar1, Gm18800, Btg3,
Pid1, Gm20517, Atf3, Tnfrsf12a, Ermap, Rho, Gm13889, Arhgap17, H2-DMa, Cfap95, Ddias, Med22, Zfp365, Gm12057, Fabp3, Lpl, Krabd5, Hmgn2, 2610005L07Rik, Wdfy1, Fcer1g, Rps27, 4930431P19Rik, Aopep, Ngrn,
Bspry, Dnaaf4, Sat1, Mrps34, Map3k7cl, Cops9, Arhgef19, Epcip, Hspb1, Celf5, Cd68, Kansl3, Psrc1, Sbsn, Stmn1, Map3k20, Trp53inp1, Pmaip1, Trit1, Ct45a, Gm13418, Ppp1r14b, Rps27l, Glyatl3, Angptl2,
H1f2, Slc2a9, Sec16b, Lcor, Gyg1, Trim43a, Lmcd1, Sesn2, Gm16441, Ucp1, Medag, Pdrg1, Tex9, Krt1, Ceacam3, Chac1, Necab2, Dap, Oxtr, Pcgf1, Ppp1r7, Degs2, AA986860, Casp3, Sh2d3c,
Gm14824, Cdc34, Ccdc88c, Eya3, Ralb, RP23-419K14.11, Pde2a, Txlnb, Bcl2l11, Gpr84, Hdac5, Nr2f6, Stk11ip, Slc6a8, Sf3b2, Krt28, Zranb3, Dusp8, Ascl2, Pttg1ip2, Pianp, Cdkn1a, Nppc, Perp, Lrrc28

Down-regulated or lower (250):
Abcd2, Acyp1, Adam23, Adgrb3, Adissp, ADSS, Agtpbp1, Ahcyl1, Aimp2, Anks1b, Ap4s1, Arhgap20, Arhgap26, Arhgap5, Arhgef9, Asph, Astn2, Atl2, Atp2a2, Atp2a3, Atp2b2, Atp6v1g2, Atrnl1, AW209491, B230217C12Rik,
Banp, BC003331, BC024978, Bcar1, Bend6, Braf, Ca8, Cabp7, Hpca, Cacna2d2, Ccdc50, Ccl27a, Cdr2, Cep72, Chst8, Ciart, Cisd2, Clec2l, Clmn, Clstn3, Cnnm1, Cntn3, Cntnap5a, Cntnap5b, Coa3,
Cox6b2, Creg1, Cyp46a1, Cyth3, D3Ertd751e, Dalrd3, Dbndd2, Dgkb, Dhrs3, Dipk2a, Dmd, Dnal1, Dner, Doc2b, Dpp10, Drosha, Ece2, Ecm1, Elmod1, Erp29, Etfrf1, Etl4, Exoc6, Fads6, Faf1,
Fahd2a, Fam107b, Fam174b, Fam185a, Fhip1a, Fibp, Frmpd3, Frrs1l, Gabbr1, Gabbr2, Galnt13, Garnl3, Gas6, Gdap1, Gfod1, Gfra4, Gm10233, Gm14326, Gm15951, Gm2026, Gm4631, Gnai1, Gng13, Gpcpd1, Gpld1,
Gpr63, Gria2, Gria3, Grid2, Grid2ip, Grm1, Gstz1, H2-D1, Habp4, Haghl, Hpcal1, Hrh3, Icmt, Id2, Idh3a, Igfbp5, Ikbkb, Impg2, Ip6k2, Kcnab1, Kcnc3, Kcng4, Kcnma1, Kctd9, Lage3,
Lancl1, Large1, Ldhd, Lgr5, Lin7b, Lingo4, Lrp8, Lrrc27, Lrrcc1, Luc7l, Macrod2, Macroh2a1, Man1a, Mapk9, Micu3, Mpi, Mprip, Mrps25, Mrs2, Mthfsd, Mtx3, Muc3a, Mycl, Naa12, Ncoa7,
Ndufab1, Nek1, Nek2, Nek7, Nell1, Nexn, Nptx1, Nrip3, Nrk, Omg, Orai3, Pcdh20, Pcdhac2, Pcmtd1, Pcp2, Pcp4l1, Pcsk6, Phkb, Phpt1, Pigq, Pitrm1, Plbd2, Plppr5, Pptc7, Prkab2,
Prmt8, Prps1l3, Psg16, Pvalb, Rab43, Rapgef5, Rasl11a, Rbm17, Rd3l, Recql, Reep2, Rgs7bp, Rgs8, Rhou, Rpgr, Rpl22l1, Sccpdh, Scd3, Scn1a, Scn2b, Scn8a, Sema7a, Septin7, Wbp4, Shisa6,
Slc32a1, Slc41a3, Slc5a1, Slc6a6, Sms, Snx32, Spg7, Spry3, Stap1, Stard10, Steap2, Stil, Strn3, Syndig1, Tatdn1, Tdrp, Tecr, Tex261, Tmem191, Tmem204, Tmem255a, Tmem42, Tmem50b, Tmtc1, Tnc,
Trabd2b, Trappc1, Trim37, Trim9, Trmt2b, Trpc3, Ttll5, Tubgcp4, Ubash3b, Usp24, Usp34, Vamp1, Vps9d1, Wiz, Wnk3, Yif1b, Ywhah, Zbtb46, Zdhhc14, Zdhhc24, Zfp1003, Zfp414, Zfp672, Zfp968, Zfp971

Gene set: Extensive Cryptic Rbm17 Tdp43 GSE79020 1
Study: GSE79020
